NPW
Homo sapiens, Harmonizome dataset CM4AI KOLF21J CRISPRi Gene Perturbation Atlas

neuropeptide W. The product of this gene is processed into 23- and 30-amino acid neuropeptides that bind and activate two G-protein coupled receptors in the central nervous system. The neuropeptides have been shown to enhance cortisol secretion from adrenal cells through the adenylate cyclase/protein kinase A signaling cascade. The preproprotein is translated using a non-AUG initiation codon that is inferred from analyses of the mouse ortholog. [provided by RefSeq, Jul 2008] (NCBI Entrez Gene Database, 283869)

Set type: gene perturbation
Association: gene-gene perturbation associations by differential expression of gene A following perturbation of gene B
Measurement: gene expression by RNA-seq

Increased expression (209):
IDI2, COL20A1, NHLRC1, NAT2, CD34, C10orf67, GIPR, POPDC2, CHI3L2, TMPRSS11F, SCNN1B, TRAF3IP3, UBE2U, ZFP57, FOLR1, SLITRK1, PLA2G2C, TUBA3D, EIF4E1B, TMEM255A, NPY2R, CPLX4, PCDHA7, VTN, FOXD1,
HTR6, PDE6A, DNAJC3, KLHL34, SIX2, AGTR1, PABPC1L2A, ZACN, TMPRSS11A, OR52A5, CABP4, PTGER2, S100A2, VSX1, PRDM12, PTGS2, GALR2, CPLX3, ASGR2, TRPV5, NRROS, ATXN7L2, IL5RA, CXorf65, UCP3,
SIGLEC5, TNIP3, PECAM1, REN, BIRC3, GYS2, EPCIP, GOLGA6L7, ELFN2, SAPCD1, GPX6, AANAT, SPMAP1, LMNTD2, TMPRSS7, PHF24, FYB1, MSANTD5, PNMA6F, CIMAP1D, H3-7, SEPTIN12, H2BW2, CFAP206, GARIN1A,
CALHM5, BDKRB1, CMKLR1, ZNF705D, HAPLN2, SCRT1, MSX1, PTP4A1, LIX1, SCN10A, CHRD, PTGDR2, IL6, BHLHA9, SH3TC2, GATA6, MBIP, PXDC1, PNPLA1, LRRC73, TOE1, PIWIL1, C1QL2, NKX2-6, CIDEA,
C2CD4B, PCDHGA1, NUPR1, SHISA8, MUC12, VWA3A, THBD, SST, DRD1, IRGC, TAF7L, EBF4, MYF5, ZNF541, RAD51AP2, QNG1, DGCR6, WFDC9, HKDC1, KLK3, PTPN22, LY96, SERPINB5, OPTC, KCNA1,
IL24, NUP107, CASQ1, PLA2G5, CFB, FAM76A, GPR149, RASA4, CRYBA1, TF, SCNN1D, SPHKAP, PRH2, QRFP, CLEC1A, MMAB, NLRP14, SLFN12L, RTP3, ANXA9, MMP12, GGN, IRX6, PANO1, APOA1,
TBL2, R3HDML, GALP, LDHC, MEIG1, TWIST1, EN2, RNASE1, EMCN, LOC102724877, HES2, PPP1R3A, HTR4, AQP1, CYP2C19, TMEM156, FITM1, LRRC38, NAT16, TGM3, GALNT15, CALML6, SPNS3, SREK1, PDIA4,
PANK4, APOBEC4, TIMM22, ESRP2, VSTM5, TACR1, CEPT1, SARS1, AKAP8, MAST1, GNE, CHMP3, DEF6, FCN3, PPP2R5E, DEGS2, AK2, TSPAN6, MYH14, MOV10, PLA2G7, SUCLG1, GPR107, C19orf33, CWC22,
ACP6, RPH3AL, ERGIC2, NOS1AP, PHF10, NDUFA9, CRHR2, FCHO2, GALM

Decreased expression (93):
VWA5B1, IKZF3, DNAAF3, MYO3B, ALS2CL, RABEPK, OR2A12, SH2D3A, WDR41, ZCCHC3, RND2, SNCG, HPSE, FOXI3, TMEM242, ZFP3, SAXO5, CDC42BPA, SP140L, AHSA1, BSPRY, TDRP, RPF1, HMX2, GLUD2,
CORIN, FOXR1, ADAM32, LOC124906010, CNTN3, CFAP52, MYOT, FAM178B, VSX2, TMIE, ACOT1, OR2A7, MS4A12, TMEM215, PSORS1C1, LGALS12, IL17REL, UFSP1, CCDC158, CCDC152, RFX1, PPP1R14C, IL1A, SMPD1, PLET1,
ADAM29, CD86, MB, KPNA7, PCDHGB2, MATN3, RRP9, FAIM, POU5F1B, ZNF41, RHBDF1, BOP1, ZNF688, DOK5, ALG8, NCOA1, CAMKV, NDUFC1, ZWILCH, SEPTIN7, TSPO, EIF4A2, SRP72, ACAD9, TIMM8A,
BIN3, CFAP77, TOM1, TTC27, ZSCAN20, MICALL2, LIN7C, GLRX5, SEZ6L, CEP55, CCNE1, BUD31, RPE, TBKBP1, SNAPC4, CLTA, KIF17, REDIC1
